NR4A2 OE MOUSE GSE3571 CREEDSID GENE 3121 DOWN
Mus musculus (genes given as human orthologs), ChEA3 benchmark signatures

Content: genes that go down after a single transcription factor is knocked out, knocked down or overexpressed (GEO study)

Genes (294):
TALDO1, TUBB4A, FSCN1, DCTN3, PROS1, CRIPT, MFF, EIF4EBP1, SNX6, EIF3K, CTSB, DYNLL1, UGT1A10, H1-2, H2BC4, MYL12B, PLIN2, RXRB, CLPTM1, CTSD, PRDX1, ABCB4, SLC25A39, SOX10, POLR2A,
NR2F1, TSC22D1, DNAJC9, RHOQ, PSMD8, RPS10, MYCN, TUBB3, STOML2, ATP5F1A, TMSB10, PSMC6, RAB2A, RSU1, SMDT1, DBI, ARF4, PPA1, NEK7, LLGL1, GLMP, SQSTM1, YIPF1, LGALS1, NDUFS5,
MSN, LMNA, DEGS1, TRADD, GNG10, PSMB3, PSMD4, SURF2, EPN1, EN1, BRD4, CCL7, COL6A2, TUBA1A, ATP5PF, ATP6V0E1, NDUFC1, LAPTM4A, ARPC1A, TRAPPC2L, SERINC3, RPL18, KDELR1, ITGB1, MAPK6,
CNN3, NDRG1, RHOB, RAB18, MRFAP1, RPL36, HNRNPK, ANXA6, NAXE, SNRPE, UNC50, TGFBI, SLC25A4, WDR83OS, PIP4P2, RTN4, SNRPC, TIMM17A, TUBB6, DBNL, KRTCAP2, UQCRQ, MSMO1, COX17, DNAJC8,
ANGPTL2, EMP3, ECH1, ATF4, NUDT3, PPP2R1A, UQCR11, RPS5, SCPEP1, B2M, ACTR3, RAD23B, REEP5, PSME3, CDK2AP1, BUD31, TMEM234, GABARAP, VPS4A, SEC61G, NDUFS3, CSRP1, DSCAML1, DSTN, ATP6V0D1,
COL3A1, RNF181, TNC, UBE2R2, CAPZB, IDI1, SMARCC1, LRRC59, MYL12A, ESD, PADI2, SYF2, UBAP1, CEBPD, CLTA, PHPT1, COX5B, PSMA2, JUN, COMMD6, RRAGC, MRPS14, FDFT1, CAPZA1, FABP5,
PSMD6, ELOB, LSM14B, MRPS21, HDLBP, S100A13, PNRC2, ACYP1, WDR77, SDHB, CNIH1, NDUFS2, PLEKHB2, MT1A, ADD1, VAPA, MEMO1, CCNA2, AHNAK, NDUFA7, NT5DC2, HMGCS1, H3-3A, CCL2, POLR2J,
ANP32B, ADH7, SDHC, LPAR1, NDUFB3, PCDHGA10, TRIM13, ATOX1, GORASP2, NDFIP1, AKIRIN2, MSRB1, POMP, BRK1, SEMA3E, CAVIN3, GPC1, TXNDC16, H2AX, MRPL43, NDUFB11, ITM2B, RPS7, ATP6V0C, CD81,
COL6A1, CDC42, S100A11, VPS29, ANXA2, GNAI2, FAM120A, CALM1, SLC6A6, S100A6, PTMS, GSK3A, FTO, GADD45A, CHD4, SNAI2, COL1A2, SUMO3, PLP2, CAPNS1, ATP6V0E2, ARL2BP, GLIPR2, ATP5F1E, H3-3B,
HSPB8, DCAF12, ARF1, HSBP1, FXYD5, CCN4, RABAC1, LAMTOR4, SF3A2, POSTN, DYNLRB1, SPARC, PDAP1, PRPSAP1, COPA, GATM, MARCKSL1, BRI3, ATF3, CLIC1, VPS72, NDUFB10, SELENOF, SRP14, GNG5,
IARS2, JUND, TIMP3, ATP5PO, SF3B6, RAB34, SEC61B, UBL5, LAMP1, HSPD1, SURF4, ALG2, ATRAID, CRYAB, SPTSSA, NPC2, GSTP1, NDUFAB1, PSMA3, MARCKS, USE1, AP2M1, CPNE3, HDGF, CSTB,
PSMA6, SELENOK, MCAM, PDCD5, SNX3, BROX, RARS2, ATP6V1G1, CCZ1, WDR1, RAB9A, ATP5F1C, TAGLN2, NDUFB9, H2AC16, CDC20, UQCRH, MEF2D, COPS9
